Organism: Mus musculus
Source: Enrichr library RNAseq Automatic GEO Signatures Mouse
Set type: genes differentially expressed between conditions of a GEO RNA-seq study

Up-regulated or higher (250):
2310022B05Rik, Ablim1, AC152063.15, Acta2, Adamts12, Adamtsl2, Adcy3, Add3, Adgrl1, Adh7, Aebp1, Aldh1l2, Ankrd35, Antxr1, Anxa6, App, Arhgef10, Aspn, Atp2b4, Axin2, B3gnt9, Bgn, Capn6, Cbx6, Ccdc80,
Ccn4, Ccnd2, Cd248, Cd34, Cdon, Cercam, Cfh, Clip3, Clmp, Cnn1, Col10a1, Col11a1, Col12a1, Col16a1, Col1a1, Col1a2, Col24a1, Col3a1, Col4a1, Col4a2, Col5a1, Col6a1, Col6a2, Col6a3, Col6a4,
Col7a1, Col8a1, Col8a2, Copz2, Cped1, Cpq, Cpt1c, Cpxm1, Crabp2, Csf1, Csrp1, Cthrc1, Ctxnd1, Cxcl12, Cyp1b1, Cyp26b1, Dact1, Dchs1, Dennd2a, Dkk3, Dlc1, Dlk2, Dnm1, Dtx3, Dusp3,
Edil3, Emilin1, Emilin2, Nbl1, Epb41l3, Epha3, Ephx1, Fam114a1, Fam20a, Fap, Fbn2, Fhl1, Fkbp10, Fkbp9, Foxc1, Fstl1, Fzd1, Gaa, GM20388, Gpc4, Gpc6, Gpr176, Grb10, Gxylt2, Hdac7,
Herpud1, Heyl, Hip1, Hmcn1, Igf1, Igf2, Igfbp7, Igsf10, Iqsec1, Itgb5, Itm2a, Itpkb, Jdp2, Kctd15, Kif13a, Kif21b, Kif26b, Klhl4, Lama4, Lgals9, Lgalsl, LHFP, Lox, Loxl2, Lrig3,
Lrrc15, Lrrc32, Ltbp2, Lurap1l, Mamdc2, Map2, Mapre2, Mfap2, Mgp, Mknk2, Mme, Mmp2, Mn1, Moxd1, Mrc2, Msrb3, Psap, Mtss2, Mtus1, Mxd4, Mxra7, Myh10, Mylk, Myo1d, Ncapd2,
Ndrg2, Ndrg4, Nfatc4, Nfe2l1, Nfix, Notch3, Nr4a1, Nr4a2, Nr4a3, Nrp2, Ntn1, Nynrin, Oat, Olfml3, Id3, P3h3, P3h4, P4ha2, P4ha3, Palld, Pbxip1, Pcdh18, Pdgfc, Pdgfra, Pdgfrb,
Pdgfrl, Per2, Plod1, Podn, Postn, Ppp1r12b, Prelp, Prkd1, Prrc1, Ptgfrn, Pxylp1, Tns1, Rflnb, Rftn2, Rgma, Rnf150, Scara5, Scarf2, Scube3, Scx, Sdc3, Sdk1, Sec16b, Sec24d, Selenom,
Selenop, Sema3d, Sema3f, Serpine2, Serpinf1, Sertad4, Setbp1, Sik1, Slc1a4, Slc40a1, Slc6a9, Slc7a2, Slit3, Sned1, Snta1, Socs3, Sort1, Sox21, Sparc, Sparcl1, Spry1, Srpx2, Ssc5d, St3gal5, Sulf1,
Sulf2, Sun2, Syngap1, Tef, Tgfb1i1, Tgfb3, Thbs3, Thbs4, Thra, Thy1, Timp3, Tnn, Trib3, Trim47, Tspan7, Ttc28, Txndc5, Uchl1, Wnt10b, Wnt4, Wnt9a, Zbtb47, Zfp521, Zfp862-ps, Zfp9

Down-regulated or lower (250):
Cdh6 Rnf125 Krt76 Myo1b Btf3 Flt1 Hnrnpa3 Epha4 Scd1 Fam111a Prkg2 Mvp Pgap1 Rap1gap Gsr Map2k6 Kctd11 Pthlh Psmc6 Timp1 Eif3e Slc4a7 F2rl1 Esd Pum3
Prdx5 Zfp52 Ptpn12 Tjp2 Socs2 Epn2 Dut Mmd Mak16 Psmd14 Xrn2 Eif2s1 Hbegf Dhx15 Gm15542 Eaf1 Apbb1ip Ebp Nsun2 Hivep2 Mgat3 Loxl4 Dusp5 Tpt1 Hmga1
Esf1 Eif1a L3mbtl3 Csf2 Krt18 Cops2 Exoc2 Gss Cnnm4 Cdh1 Abtb3 Parvb Areg Cbln1 Top1 Plpp2 Frrs1 Pak1ip1 Baiap2l1 St3gal1 Lgr6 Brix1 Hmga2 Acsl4 Ifitm1
Ipo7 Podxl Mphosph6 Slc9a2 Slco2a1 Hsd17b12 Acap1 Pus7 Map3k6 Dusp4 Prpf40a Krt6a Lpcat4 Man1a Prdx1 Rbpms2 Bclaf1 Il33 Dusp9 Crnkl1 Kcnab1 Cct2 Rab27b Tnfrsf22 Il1rap
Synpr Mapk6 Gm19680 Mmp12 Tspan8 Naa15 Itga6 F2r Il4ra Pde3b Casp3 Abcb1a Gpd2 Slc16a1 Rgs5 Il10 Cap1 Tgif1 Naca Fut8 Sh3kbp1 Morc4 Acsbg1 Tnfrsf12a Nckap1l
Sema3e Dusp6 Oser1 Dyrk3 Arg1 Acot9 Psmb7 Cystm1 Rbp4 Nmd3 Gcnt2 Tsr1 Pcdh1 Sec11c Stom Wdr36 Sms Elmod1 Wfdc2 Smad3 Ubash3b Sh2d5 Hif1a Disp2 Selenot
Pold4 Lratd1 Prokr2 Nmt2 Cpe Usp14 Il18rap Rpl30 Esm1 Eif2s2 Wwp1 Pi4k2b Krt8 Bcl2l1 Abcb1b Antxr2 Il13ra1 Aspa Tnip3 Cx3cl1 Csgalnact1 Nsdhl Arap3 Tnfrsf23 Upp1
Psma1 Btc Npnt Ndfip1 Plscr1 Bmal2 Atg9b Lyar Gfod1 Ermp1 Hat1 Ino80c Hspa4l Srd5a1 Bnc1 Nrip1 Lap3 Clu Mfap3l Coxfa4l3 Padi2 Slc2a1 Eif4a1 Gadd45a Ccdc68
Plekho2 Brwd3 Syt7 Fam107b Eif3m Cd24a Ttc39b Orc4 Rsl24d1 Frmd4a Suv39h1 Hspd1 Odaph Sox9 Fdft1 Pcna Naa20 Ggct Aig1 Ccdc9b D630003M21Rik St3gal6 Mgst2 Adgre5 Stip1
Hdac6 Add2 Zfp263 Itga3 Blcap Plau Krt20 Gatm Cd93 Dcbld2 Fam110c Galnt1 Rpf2 Slc2a3 Jag1 Septin6 Dynap Nqo2 Apex1 Atosa Pfdn4 Rgs17 Gfra1 Ociad2 ADSS

Gene list: Senescence-Induced Creates Vulnerabilities Pancreas GSE141684 1
Study: GSE141684
